PC12 Htt-Q74 Vs PC12 Htt-Q23 Upon 72 H Of Induction PMID28499347
Homo sapiens, Enrichr library HDSigDB Human 2021

Study: PMID:28499347
Set type: gene signatures collected for Huntington's disease research
Resource: https://www.hdinhd.org/

Genes (718):
A4GALT, ABCA7, ABHD2, ABHD4, ABLIM1, ABRACL, ABTB1, ACAA2, ACADVL, ACAT1, ACOT1, ACOT2, ACOT4, ACSM1, ACTN1, ACY1, ACY3, ADM, ADORA2A, ADPRM, AFG2B, AGFG2, AGRP, AHSP, AJUBA,
AKAP14, AKT3, ALG11, ALPK1, AMMECR1L, ANKRD13D, ANO3, ANXA7, AOPEP, AP3S1, APBB3, APOBEC2, APOC4, APOOL, APRT, AQP11, ARAF, ARHGEF28, ARMCX6, ASB9, ASCL1, ASIC4, ATAT1, ATCAY, ATP11A,
ATP1A1, ATP6V1B2, ATP6V1G1, ATP8B3, AUH, AURKB, BBLN, BCDIN3D, BDH1, BDH2, BEND6, BET1L, BHLHE40, BICC1, BLNK, BMP2, BMP7, BOK, BTBD6, BTG2, C1QL1, C1QTNF1, C1R, C2CD4A, C2CD4B,
CA12, CACNB1, CADM1, CADM2, CALHM4, CALML4, CAPN3, CASP6, CAV3, CBLN1, CC2D2A, CCDC22, CCDC28A, CCK, CCL7, CCND1, CD24, CD59, CD74, CD9, CDC45, CDC6, CDCA3, CDCA7, CDH2,
CDK5RAP3, CDK6, CDKAL1, CDKL1, CDO1, CELA1, CENATAC, CENPL, CEP41, CERS4, CFAP300, CFAP53, CFD, CHAF1A, CHAF1B, CHEK2, CHGB, CHRNA3, CHRNB4, CILP, CIMAP2, CKM, CLIC1, CLMN, CLPB,
CLU, CNDP1, CNTROB, COA3, COASY, COL25A1, COL4A1, COQ8A, COQ9, CORO1A, COX4I2, CPQ, CREG1, CRYAB, CRYM, CSAD, CSRP1, CSRP2, CSRP3, CTRB1, CTRB2, CTRC, CTRL, CTSD, CTSL,
CTSV, CXCL10, CXCL14, CXCL16, CXXC1, CYB561, CYB5R3, CYP4F11, CYP4F12, CYP4F2, CYP4F3, CYP51A1, DBH, DDC, DDX39A, DECR1, DEGS1, DELE1, DESI1, DGKH, DKK3, DKK4, DLK1, DNM3, DOC2B,
DPEP3, DRC4, DUSP1, DYNC2LI1, DYSF, ECE2, ECH1, ECI1, ECI2, EDA2R, EFEMP2, EGLN1, EGLN3, ELK1, ELOF1, ELOVL3, EMD, EML5, EOLA1, EOLA2, EPAS1, EPB41L4A, EPB41L5, EPDR1, EPHA8,
EPHX1, EPHX2, ETV4, ETV5, EXO5, FAHD1, FAHD2A, FAHD2B, FAM161A, FAM162A, FAM163A, FAM171A1, FAM219B, FAM222A, FAM3A, FASTK, FAT2, FBP2, FBXO36, FBXO8, FBXO9, FFAR3, FHL3, FIGNL1, FKBP2,
FLRT3, FOS, FOXD1, FTH1P19, FTHL17, FTL, G0S2, GAA, GABARAPL1, GABARAPL3, GADD45A, GALE, GALK1, GALNT11, GALNT14, GALNT6, GAMT, GATAD1, GCH1, GDF5, GHITM, GIP, GJA4, GJB5, GLOD5,
GMPR, GOLGA7B, GPR137B, GPR139, GPR146, GPR22, GPR42, GPX8, GRIN2C, GRK5, GRK6, GSE1, GSTA1, GSTA2, GSTA3, GSTA5, GSTM1, GSTM5, GSTT2, GSTT2B, H2BC11, HABP4, HACD1, HADH, HAND1,
HAND2, HEMK1, HES1, HIBCH, HID1, HIPK4, HK2, HMG20B, HMGCLL1, HMGCS2, HMOX1, HMX1, HNRNPDL, HOMER2, HRH3, HSD17B7, HSDL2, HTATIP2, HTRA4, IAH1, ID1, IFI44L, IFITM1, IFITM2, IFITM3,
IGBP1, IGBP1C, IGFBP6, IGSF9, IKBKB, IL15RA, IL1RAP, IL20RA, IL4R, IL6, INPP1, INPP5J, IQCB1, IQCJ-SCHIP1, IRAK2, IRF2BPL, IRS2, ISG20, ISYNA1, ITFG2, ITGA1, ITM2B, ITPK1, IWS1, JAM3,
KCNG2, KCNH6, KCNIP3, KCNK3, KCNMA1, KCNN3, KIF26A, KIF26B, KLF11, KLHDC8B, KLHL35, KNSTRN, KRT18, KRT8, KRTCAP3, L3HYPDH, LAMB1, LANCL1, LARGE2, LCN2, LDHB, LETM2, LGALS1, LIPC, LPCAT2,
LPL, LPXN, LRPAP1, LRRC52, LY6D, LYL1, MAB21L1, MAB21L4, MACROD1, MAGED2, MAGEH1, MAGIX, MAN1A2, MAPRE3, MARCHF3, MCCC2, MCM5, MCUB, MED18, MEI1, MEST, METAP1D, MFSD12, MFSD2A, MGMT,
MGST1, MICAL2, MIPEP, MIPOL1, MIS18A, MMEL1, MMP2, MOCOS, MORN2, MPP3, MPV17, MT3, MTFP1, MTUS2, MX1, MX2, MYCN, MYL9, MYO1A, NANS, NASP, NEIL3, NGFR, NGLY1, NIBAN3,
NIT1, NIT2, NNAT, NOB1, NOL3, NPC2, NPPB, NQO1, NR4A1, NRF1, NRN1L, NSG1, NSG2, NT5DC2, NTSR2, NUDT6, NUF2, NUP107, NUP42, NXPH4, OBP2A, OBP2B, OLFM1, OLFML3, OR2AK2,
ORC6, ORMDL2, OSBPL10, OSCAR, OSGIN1, OTUB2, P2RY12, P4HA2, PANX2, PARVA, PASK, PATJ, PATZ1, PC, PCDHA5, PCOLCE, PCOLCE2, PCP4, PDE3A, PDE4B, PDGFC, PDLIM4, PDP1, PELO, PEX5L,
PFKL, PFKP, PGAP4, PGF, PGM2, PHC1, PHF1, PHLDA2, PHOX2A, PI16, PIGT, PIGV, PIGW, PINK1, PINLYP, PLBD2, PLCB4, PLCD3, PLCL1, PLEKHB1, PLIN5, PLK3, PLN, PLPP1, PLXDC1,
PLXND1, PMEL, PMM1, PNCK, PNOC, POGLUT3, POLB, POLD1, POLE, POLR3GL, POR, PPCS, PPFIA2, PPFIBP2, PPM1J, PPP2R5C, PRDX5, PRKAG2, PRKN, PROCA1, PRPH, PTBP3, PTDSS2, PTN, PTPN18,
PTPRA, PXMP4, QRSL1, R3HCC1, RAB11FIP2, RAB33A, RAB3C, RAB3D, RAB3IL1, RAD52, RAI1, RAPSN, RARA, RASL11A, RASSF6, RASSF7, RBFOX3, RBP4, RCAN1, RCC2, RCE1, REEP4, RERG, RET, REXO2,
RFC3, RFESD, RFT1, RGL2, RGS13, RGS4, RHEB, RIT1, RNF185, RNF217, RNF34, ROM1, RPUSD3, RPUSD4, RRAS2, RRH, RSBN1L, RSPH1, RTN4IP1, S100A6, SACK1D, SBDS, SCG2, SCG5, SCHIP1,
SCTR, SCUBE1, SCX, SDC2, SDK2, SELENOS, SERGEF, SERPINB6, SERPINE1, SERPINF1, SERPINI1, SESN3, SFXN4, SFXN5, SGCE, SGK1, SGPP2, SGSM3, SH3GL3, SH3TC1, SHISA2, SHISAL1, SIRT3, SKAP1, SLC11A1,
SLC16A3, SLC18A1, SLC25A1, SLC25A23, SLC25A38, SLC25A42, SLC26A4, SLC27A3, SLC30A1, SLC31A1, SLC33A2, SLC35D3, SLC43A1, SLC48A1, SLC4A8, SLC67A1, SLCO4A1, SLIT2, SLIT3, SMIM14, SMO, SMPD1, SMTN, SNAI2, SNAP25,
SNCG, SNX15, SNX32, SOD2, SPA17, SPACA6, SPAG1, SPARC, SPDL1, SPEM1, SPINT2, SPNS1, SPP2, SPR, SQLE, SQOR, SQSTM1, SRD5A1, SREBF1, SSBP4, STAC, STAMBPL1, STARD4, STC2, STK33,
STON2, STYXL1, SULT1A1, SULT1A2, SULT1A3, SULT1A4, SUMF2, SYN2, SYP, TAC3, TAGLN3, TANGO2, TAPBPL, TAX1BP3, TCEA2, TCEA3, TDRD5, TESC, TEX19, TGIF1, TGM3, TH, THNSL2, THY1, TIPE2,
TJP3, TLCD4, TLE3, TLR4, TLX2, TM4SF1, TM4SF4, TMED3, TMEM121, TMEM132E, TMEM134, TMEM147, TMEM158, TMEM175, TMEM179B, TMEM205, TMEM220, TMEM223, TMEM231, TMEM255B, TMEM37, TMEM62, TMEM63C, TMEM86A, TMOD4,
TNFSF15, TNNC2, TP53INP1, TPBGL, TPM3, TRIM36, TRIM47, TRIM54, TRIQK, TRPV2, TSKU, TSPAN1, TST, TTC12, TTC9B, TXNIP, UAP1L1, UBA7, UBD, UBE2L6, UCK2, UMPS, UNC50, UPP1, USP39,
UTP15, VAMP1, VASN, VEGFA, VNN1, VPS33A, WDR55, WIF1, WNT6, ZC2HC1A, ZDHHC1, ZDHHC22, ZFAND2A, ZFPM1, ZMYND8, ZNF324, ZNF324B, ZSWIM4
